# cisplatin DB00515 human GSE47856 sample 3151

Organism: Homo sapiens
Source: Enrichr library Drug Perturbations from GEO
Set type: genes differentially expressed after treatment with a drug or compound
Resource: http://www.ncbi.nlm.nih.gov/geo/

Up-regulated or higher (267):
OR10H1, BHLHE40, DPF1, MCM10, LOC100034248, HSPB8, TCEA3, OR2D3, KRT82, CPA2, NMU, SNORD116-20, KLRC4-KLRK1, TPD52L1, PSMC3IP, CCNE2, CCNYL2, CDK1, FANCL, POLH, PABIR2, RNU5D-1, CDKN1A, DNAJC22, ZNF98,
BIRC3, SYNE2, WDR62, FEN1, TNFSF4, SNORD116-15, SNORD116-21, PRR5L, XRCC2, FUT9, COL1A1, PARD6G, REG4, KDELR3, HSP90AA4P, MTERF3, SCARA3, ZNF493, DDIAS, ZNF737, FBXO5, ZNF750, RRM1, CDC6, DSN1,
GCH1, RADX, ETFRF1, VTN, KIF24, LUM, RPS27L, OLFML2B, MIR147B, POLD3, FAM111A, NTS, WNT9A, APOBEC3C, SNORD116-22, E2F7, SLC6A17, ERVMER61-1, GOLGA8T, FANCI, SUCNR1, CPA4, TRIM26, LOC642846, WIF1,
HAUS8, TP53I3, FOXM1, ZNF492, ADAM21, DPY19L2P1, RGS9, SFN, HPCAL4, RRM2, LINC01152, CASP1, RASSF5, SPC24, NPY6RP, DDX12P, TRIP13, KLHL22, NEMP1, EXO1, FLRT3, BTG2, TACSTD2, DONSON, SPHKAP,
TMEM116, ESCO2, THUMPD3-AS1, PARP12, NPPB, TTLL6, CLSPN, ASF1B, RAD51AP1, ARHGDIB, SPC25, SCARNA9, GBP3, PLA2G10, SLN, SULT1B1, SF3A3, RPS10P7, NUSAP1, ZGRF1, BCL2L15, CD68, ZNF100, DNA2, PRRG4,
ZNF684, MPZL3, IDI1, DUSP10, AKAP5, CCDC150, SP140L, ZNF443, PRIM1, CEACAM1, FANCB, CLTRN, GBA1LP, CXCR4, ZNF367, ATP6V0A1, AMPH, DDB2, PTCH2, CDCA5, HLA-DMA, BRIP1, GINS3, RDM1, TMT1A,
SUGT1P1, RHCG, KCTD14, SNORD116-26, HTR1D, MYBL2, CENPH, MND1, SLC43A3, CEP152, DNAI3, RAB15, SYTL4, MFGE8, MCM8, TAS2R4, BRSK2, UBR7, CLCA2, TCF19, ZNF138, SNORA21, E2F8, DNAI7, LOC100130331,
POLE2, THAP2, PASK, SNORD116-14, CIT, SNORD47, RNU5B-1, MR1, DOCK4, ZNF544, APOL2, UBE2T, PLEKHB1, BAMBI, C20orf203, SNORD116-19, POLQ, SULF2, MEIG1, MUC13, CDT1, SNORD3D, PTTG2, FOS, ERCC6L,
C18orf54, E2F2, SNORA73A, OVOS2P, QPCT, IGBP1P1, LOC1720, VNN1, KATNAL1, TPRX1, FAM111B, LETM2, CDK2, HSD17B6, RAD51, LOC101928673, ZNF626, HLA-DPA1, CENPO, FLJ45950, MUC1, PPIL4, ANKRA2, SERTAD4, SASS6,
SNORD116-24, MASTL, DSCC1, NEIL3, OTULINL, WDHD1, KRTAP10-9, CCP110, PAG1, TK1, ATAD5, FIRRM, ORC1, RFWD3, SYTL5, SUPT20HL2, ZNF26, HSP90AA6P, OAS3, APTX, BTK, NAP1L2, PCLAF, LHX2, VAMP8,
CDC25A, PSMB9, DBR1, MTFR2, TICRR, ZNF93, TMEM144, FANCA, MYBL1, FLJ16171, CA2, LPXN, DTL, AGBL2, MGST2, ADGRG7, H2BC12

Down-regulated or lower (333):
POLR3B, IGF1R, DNAJC15, SSBP2, SERPINF1, ODAD2, ZNF474, EYA4, SLC9A9, SNORD105, NLGN4X, SSH3, SNORA1, PRKG1, COL1A2, PLAG1, HOXA5, PLXDC2, MIR7-3HG, TEX101, CCR1, FERMT2, H1-2, H2AC7, IL1RAPL1,
SLC2A3, HOXA6, SGCG, H1-6, LHX8, SFRP1, ST6GALNAC3, PDCD1LG2, ZNF285, CCNF, RGS1, SH2D4A, MAP2, RSPO3, ARHGAP28, NBEA, STAG1, SIRT1, CFH, LOC100131510, MAP2K6, LOC100129112, CCNB3, ADGRB3, SPOCK2,
FBN2, CCDC50, RPS6KA2, HOXA9, NCAM2, GPC3, MAMDC2, H2BC10, CCDC102B, SGCZ, MSL3B, PRKCB, NMRAL2P, E2F5, H2BC6, ANKRD16, FNDC1, FGF18, SUGCT, ANKS1B, PCK2, FIBIN, TMCO4, UTS2B, BMAL1,
INPP4B, MYPN, H3C13, SLC25A21, GYG2, DDIT4, PCDHB4, SCN9A, ITPR1, SPRY1, MUC15, H1-3, H3C11, H2AC18, H2AC15, MAP7D2, CHRNA9, TRPC4, H2BC5, BCOR, SLC35F1, PPP1R36, KLHL14, KCNK10, LIN28A,
KDM7A, SLC38A11, NR1D2, TAPT1, H3C12, SLC38A4, H2AC12, KMT5B, CDH10, B3GALT1, EHD3, H2BC14, RGS16, NEBL, JAZF1, ERBB4, LIN28B, ARRDC3, TLX3, LOC442028, DEPTOR, H2AC4, PAX9, GRIP1, CTH,
ADGRL2, PTGER2, CLIC2, LIPC, USP17L6P, RIPPLY2, TMTC2, LOC439938, SCN3A, STX8, PCDH9, SPATA17, GSTA2, H4C14, LIPN, BCORP1, H2BC9, FREM2, BCL11A, SNORD115-43, GPRIN3, TMEM232, NTM, PCDH10, CHAC1,
KCNQ5, HOXA1, CST1, HSPA1L, CP, SLCO1B7, DHRS2, MDGA2, CTNNA2, FDXACB1, SLC7A3, CNTN5, SPARC, SNX29, EBF1, ZNF788P, POTEE, TLE4, BAGE4, H2AC17, GPT2, SALL4, FER, PRAMEF22, LRATD2,
TFAP2A, SMARCA4, POU1F1, AGBL4, H3C7, CPEB1, SCFD2, MIA2, H2AC25, PTPRD, LRP1B, H2AC13, CYP1B1, ADAMTS3, HTR1F, GPM6A, MAML3, PLK1, SLC43A1, DIPK2A, H2AC21, INHBE, SLC6A9, FAM110B, HOXA11,
H4C12, H2BC12L, NAALADL2, DLX5, STC2, CHN2, EPM2A, H1-0, CYP4Z1, H2AC8, LOC441233, IMMP2L, RCOR2, TFB2M, GJA1, PDE4D, AKAP6, AKR1C1, TAS2R20, H3C1, CITED2, ITPR2, TCP11L2, TAFA2, GMDS,
MBD5, ZNF439, GSG1, ST6GAL1, LINC01089, MEGF10, HYDIN2, AKAP7, TMEM88, CSMD3, RBMS3, H1-5, LMO4, AP4E1, AASS, TCIM, IL20RB, ATP1B4, EDIL3, ORM2, GALNT7, ATF3, SLC2A1, H2BC8, SEMA6D,
GPC5, POSTN, ATP2B1, GADD45A, NEFH, PARVA, UGT2B17, RAPGEF4, FLJ45832, HGF, MEIS1, AADACL2, ZNF790, STK33, LINC00917, FLJ16734, HTR2B, JMY, NADK2, MIPOL1, OSBPL10, H2BC13, GPC6, PTPN13, AKR1E2,
LAMP3, FHIT, AKR1C2, SEMA3A, S100P, FLRT2, H4C2, LRRC8D, ERC2, TBL1X, PRR15L, FADS2, NAAA, H2AC20, HYOU1, ZFPM2, PLCXD1, PRKCH, ZNF185, DLX2, ME1, SLC30A8, NUPR1, PARD3B, H4C15,
CNTNAP3, MAGI2, PWAR6, SIX1, CLYBL, COG5, SDC2, FLNC, PTPRG, QTMAN, PCOLCE, PSEN2, CECR2, LINGO2, ZC3H12B, OR5K2, ESRP1, HK2, OSTN, TRDMT1, RCAN1, SLC38A1, GRB10, H1-4, CXCL14,
SPRY2, H3C10, MRPL58, PSMD5, MMAA, COMMD10, RBM44, NLGN1

Study: GSE47856
